# Salicylic acid_HS-578T

Organism: Homo sapiens
Source: Harmonizome dataset Tahoe Therapeutics Tahoe 100M Perturbation Atlas
Set type: drug perturbation
Association: gene-drug perturbation associations by differential expression of gene following drug perturbation
Measurement: gene expression by RNA-seq

Salicylic acid perturbation in HS-578T cell line (Tahoe Therapeutics)

Increased expression (100):
- COL6A3 (collagen type VI alpha 3 chain)
- IGFBP3 (insulin like growth factor binding protein 3)
- VEGFA (vascular endothelial growth factor A)
- TRIO (trio Rho guanine nucleotide exchange factor)
- SPOCK1 (SPARC (osteonectin), cwcv and kazal like domains proteoglycan 1)
- HIVEP2 (HIVEP zinc finger 2)
- FNDC3B (fibronectin type III domain containing 3B)
- MYH9 (myosin heavy chain 9)
- PLOD2 (procollagen-lysine,2-oxoglutarate 5-dioxygenase 2)
- COL7A1 (collagen type VII alpha 1 chain)
- UBR5 (ubiquitin protein ligase E3 component n-recognin 5)
- PLEC (plectin)
- ATXN1 (ataxin 1)
- CDH13 (cadherin 13)
- COL5A1 (collagen type V alpha 1 chain)
- EGFR (epidermal growth factor receptor)
- KCNMA1 (potassium calcium-activated channel subfamily M alpha 1)
- NAV2 (neuron navigator 2)
- PDLIM5 (PDZ and LIM domain 5)
- EXT1 (exostosin glycosyltransferase 1)
- PRELID2 (PRELI domain containing 2)
- MACF1 (microtubule actin crosslinking factor 1)
- GBE1 (1,4-alpha-glucan branching enzyme 1)
- DCBLD2 (discoidin, CUB and LCCL domain containing 2)
- HDAC9 (histone deacetylase 9)
- SMAD3 (SMAD family member 3)
- PICALM (phosphatidylinositol binding clathrin assembly protein)
- SLC4A7 (solute carrier family 4 member 7)
- AHNAK (AHNAK nucleoprotein)
- FAT1 (FAT atypical cadherin 1)
- VCL (vinculin)
- MSN (moesin)
- SFPQ (splicing factor proline and glutamine rich)
- TNS1 (tensin 1)
- NAV1 (neuron navigator 1)
- JARID2 (jumonji and AT-rich interaction domain containing 2)
- SMG1 (SMG1 nonsense mediated mRNA decay associated PI3K related kinase)
- INTS6 (integrator complex subunit 6)
- CAMTA1 (calmodulin binding transcription activator 1)
- PTPRG (protein tyrosine phosphatase receptor type G)
- ZNF638 (zinc finger protein 638)
- KMT2C (lysine methyltransferase 2C)
- DST (dystonin)
- GLS2 (glutaminase 2)
- DOCK5 (dedicator of cytokinesis 5)
- RND3 (Rho family GTPase 3)
- MGAT5 (alpha-1,6-mannosylglycoprotein 6-beta-N-acetylglucosaminyltransferase)
- KPNA4 (karyopherin subunit alpha 4)
- VMP1 (vacuole membrane protein 1)
- EIF4G1 (eukaryotic translation initiation factor 4 gamma 1)
- LAMC1 (laminin subunit gamma 1)
- CABIN1 (calcineurin binding protein 1)
- PTK2 (protein tyrosine kinase 2)
- MICAL2 (microtubule associated monooxygenase, calponin and LIM domain containing 2)
- PGM3 (phosphoglucomutase 3)
- ANO6 (anoctamin 6)
- GRB10 (growth factor receptor bound protein 10)
- RICTOR (RPTOR independent companion of MTOR complex 2)
- RBM39 (RNA binding motif protein 39)
- ATP2B4 (ATPase plasma membrane Ca2+ transporting 4)
- FNIP1 (folliculin interacting protein 1)
- HYOU1 (hypoxia up-regulated 1)
- COPA (coat protein complex I subunit alpha)
- LHFPL2 (LHFPL tetraspan subfamily member 2)
- ADAM9 (ADAM metallopeptidase domain 9)
- BRD2 (bromodomain containing 2)
- FMNL2 (formin like 2)
- TBC1D22A (TBC1 domain family member 22A)
- EP300 (EP300 lysine acetyltransferase)
- RERE (arginine-glutamic acid dipeptide repeats)
- ANKRD11 (ankyrin repeat domain 11)
- PPP6R3 (protein phosphatase 6 regulatory subunit 3)
- USP34 (ubiquitin specific peptidase 34)
- ZSWIM6 (zinc finger SWIM-type containing 6)
- EPHB1 (EPH receptor B1)
- PPFIBP1 (PPFIB scaffold protein 1)
- ACTN1 (actinin alpha 1)
- YEATS2 (YEATS domain containing 2)
- LPP (LIM domain containing preferred translocation partner in lipoma)
- CCNL1 (cyclin L1)
- COL6A1 (collagen type VI alpha 1 chain)
- STC2 (stanniocalcin 2)
- ITPR1 (inositol 1,4,5-trisphosphate receptor type 1)
- NCOR2 (nuclear receptor corepressor 2)
- PDE10A (phosphodiesterase 10A)
- MMAB (metabolism of cobalamin associated B)
- FBXL7 (F-box and leucine rich repeat protein 7)
- HNRNPA2B1 (heterogeneous nuclear ribonucleoprotein A2/B1)
- IMMP2L (inner mitochondrial membrane peptidase subunit 2)
- SAMD4A (sterile alpha motif domain containing 4A)
- ARFGEF1 (ARF guanine nucleotide exchange factor 1)
- NOTCH2 (notch receptor 2)
- EIF4A2 (eukaryotic translation initiation factor 4A2)
- RUNX1 (RUNX family transcription factor 1)
- SPTAN1 (spectrin alpha, non-erythrocytic 1)
- HSPA8 (heat shock protein family A (Hsp70) member 8)
- SMYD3 (SET and MYND domain containing 3)
- SEMA5A (semaphorin 5A)
- MYO10 (myosin X)
- FLNB (filamin B)

Decreased expression (100):
- GAPDH (glyceraldehyde-3-phosphate dehydrogenase)
- VIM (vimentin)
- MT2A (metallothionein 2A)
- TMSB10 (thymosin beta 10)
- SERPINE1 (serpin family E member 1)
- HSPA5 (heat shock protein family A (Hsp70) member 5)
- SPARC (secreted protein acidic and cysteine rich)
- TIMP3 (TIMP metallopeptidase inhibitor 3)
- HSP90B1 (heat shock protein 90 beta family member 1)
- CXCL8 (C-X-C motif chemokine ligand 8)
- CD44 (CD44 molecule (IN blood group))
- COL1A2 (collagen type I alpha 2 chain)
- FTL (ferritin light chain)
- IER3 (immediate early response 3)
- NDRG1 (N-myc downstream regulated 1)
- ENO1 (enolase 1)
- RPS8 (ribosomal protein S8)
- TM4SF1 (transmembrane 4 L six family member 1)
- STC1 (stanniocalcin 1)
- FN1 (fibronectin 1)
- RPS6 (ribosomal protein S6)
- COL1A1 (collagen type I alpha 1 chain)
- PTMA (prothymosin alpha)
- SERPINE2 (serpin family E member 2)
- B2M (beta-2-microglobulin)
- TPM4 (tropomyosin 4)
- TGFBI (transforming growth factor beta induced)
- LGALS1 (galectin 1)
- RPL35A (ribosomal protein L35a)
- CALR (calreticulin)
- LDHA (lactate dehydrogenase A)
- EIF1 (eukaryotic translation initiation factor 1)
- TPT1 (tumor protein, translationally-controlled 1)
- IGFBP7 (insulin like growth factor binding protein 7)
- INHBA (inhibin subunit beta A)
- S100A9 (S100 calcium binding protein A9)
- TMEM158 (transmembrane protein 158)
- IFI6 (interferon alpha inducible protein 6)
- RPS3 (ribosomal protein S3)
- CAVIN1 (caveolae associated protein 1)
- RPL26 (ribosomal protein L26)
- S100A6 (S100 calcium binding protein A6)
- RPL11 (ribosomal protein L11)
- RPL12 (ribosomal protein L12)
- RPL37A (ribosomal protein L37a)
- ZBTB20 (zinc finger and BTB domain containing 20)
- TIMP1 (TIMP metallopeptidase inhibitor 1)
- RPS12 (ribosomal protein S12)
- RACK1 (receptor for activated C kinase 1)
- RPS19 (ribosomal protein S19)
- LIMS1 (LIM zinc finger domain containing 1)
- RPL7 (ribosomal protein L7)
- ACTG1 (actin gamma 1)
- RPL23 (ribosomal protein L23)
- RPL19 (ribosomal protein L19)
- CANX (calnexin)
- PABPC1 (poly(A) binding protein cytoplasmic 1)
- NAMPT (nicotinamide phosphoribosyltransferase)
- RPL5 (ribosomal protein L5)
- RPL30 (ribosomal protein L30)
- RPL34 (ribosomal protein L34)
- ALCAM (activated leukocyte cell adhesion molecule)
- ARFGAP3 (ARF GTPase activating protein 3)
- RPLP0 (ribosomal protein lateral stalk subunit P0)
- SLC39A14 (solute carrier family 39 member 14)
- DPYD (dihydropyrimidine dehydrogenase)
- RPLP1 (ribosomal protein lateral stalk subunit P1)
- COL3A1 (collagen type III alpha 1 chain)
- RPS13 (ribosomal protein S13)
- UQCRB (ubiquinol-cytochrome c reductase binding protein)
- GNAS (GNAS complex locus)
- UBC (ubiquitin C)
- RPLP2 (ribosomal protein lateral stalk subunit P2)
- LMAN1 (lectin, mannose binding 1)
- PGK1 (phosphoglycerate kinase 1)
- RPL36 (ribosomal protein L36)
- YBX1 (Y-box binding protein 1)
- IL6 (interleukin 6)
- LOX (lysyl oxidase)
- RPS24 (ribosomal protein S24)
- RPL8 (ribosomal protein L8)
- HSP90AB1 (heat shock protein 90 alpha family class B member 1)
- HLA-A (major histocompatibility complex, class I, A)
- RPS25 (ribosomal protein S25)
- RPS27A (ribosomal protein S27a)
- RPL37 (ribosomal protein L37)
- FAM162A (family with sequence similarity 162 member A)
- MTDH (metadherin)
- MARCKS (myristoylated alanine rich protein kinase C substrate)
- LOC112694756 (uncharaterized LOC112694756)
- ADM (adrenomedullin)
- TPI1 (triosephosphate isomerase 1)
- OSMR (oncostatin M receptor)
- MT1X (metallothionein 1X)
- RPS5 (ribosomal protein S5)
- SRGN (serglycin)
- ERRFI1 (ERBB receptor feedback inhibitor 1)
- KLF6 (KLF transcription factor 6)
- RPL9 (ribosomal protein L9)
- CALM1 (calmodulin 1)
